Gene set: Pranoprofen
Species: Homo sapiens
Database: Enrichr library LINCS L1000 Chem Pert Consensus Sigs
Set type: genes differentially expressed after treatment with a drug or compound
Resource: https://maayanlab.cloud/sigcom-lincs/#/Download

Up-regulated or higher (244):
ACAT1, ADD3, ADIRF, AGPAT5, AHCY, AKR1B1, AKR1B10, AKR1C1, AKR1C2, ALCAM, ALDH1A1, ALDH1A3, ALDH2, AMIGO2, ANXA1, APOBEC3G, APOC1, AREG, ARHGEF40, ATG3, ATP8B4, AZU1, B9D1, BEX4, BTG1,
BTG3, C2CD5, CALB1, CAV2, CBS, CCL2, CCND2, CD200, CD99, CDC20, CDC42, CDC42SE1, CEACAM6, CEMIP2, CEP57, CETN2, CFD, CHMP6, CHPT1, CKS2, CLEC11A, CRABP1, CRYBG3, CST3, CSTA,
CTSZ, CX3CR1, CXCL12, CYB5R4, CYC1, CYP1A1, DACT1, DDX3Y, DHRS2, DKK1, DKK3, DNAJC6, DOK5, DPM1, DUSP3, EDEM2, EFHD1, EIF1AY, EIF5, ERH, ERO1A, EXOSC4, F13A1, FAM13B, FAM171A1,
FCGBP, FERMT1, FEZ1, FRZB, FST, GALC, GAS1, GATM, GCLM, GFAP, GGH, GLIPR1, GNAI1, GNG11, GOLGA8A, GPX2, HAL, HBB, HBEGF, HEY2, HGF, HHEX, HLA-DQA1, HMGB3, HOMER3,
HPGD, HS2ST1, HS3ST1, HSD17B11, IARS2, ID1, ID3, ING3, IRAK3, ITGB1BP1, JAG1, JMJD1C, JPT1, KCNJ2, KDM5D, KRAS, KRT18, KRT19, KRT23, KRT7, KRT8, KRT81, LACTB2, LAMB1, LEPR,
LGALS1, LPL, LTBP2, MAB21L1, MAMLD1, MAP3K8, MGAT2, MGST3, MINDY3, MPO, MRPS16, MSL2, MT1E, MT1F, MT1G, MT1H, MT1HL1, MT2A, MXRA7, MYB, MYO5C, NAT1, NBPF10, NDRG3, NEBL,
NFATC4, NIPSNAP2, NOTCH1, NR1D2, NR3C1, NRIP3, OAT, ODC1, PAQR3, PCK2, PCNA, PCP4, PDGFD, PDIA3, PEG10, PENK, PHLDA1, PHYH, PLAGL1, PLCXD1, PLP2, PNMA8A, PON2, PPARG, PPIF,
PPP4R1, PROS1, PRPS2, PSD3, PTGDS, PTGER4, PUF60, PVALB, QKI, RAB11A, RANBP1, RCN1, RECQL, RELN, RHOBTB1, RIOX2, RNASE2, RPS4Y1, RUVBL1, S100A6, S100P, SCAF4, SCG5, SCGB1D2, SERPINA7,
SERPINE2, SFRP4, SGCE, SIK1, SKP1, SLC12A2, SLC35E3, SLC39A4, SLC75A1, SMARCA1, SMS, SOCS5, SPATS2L, SPP1, SRPX, SRSF5, SSX2IP, TES, TFPI2, TGFBR3, TGIF1, TICAM1, TMEM123, TMEM267, TMX4,
TOB2, TOMM34, TRA2A, TTYH1, TYMS, UBE2E3, UBQLN2, UPK1B, USP6NL, USP9Y, VEGFC, VIM, VSNL1, VTCN1, WIF1, WT1, ZC2HC1A, ZEB2, ZNF274

Down-regulated or lower (247):
A2M, ABCC4, ABLIM1, ACAT2, ACSL1, ACTA1, ADGRL1, ADM, AMDHD2, ANGPTL4, APBB2, APPBP2, AQP3, ARL6IP5, ASS1, ATP6V1D, BAHCC1, BAZ1B, BHLHE41, BIRC3, BMP7, C1QA, C1QB, C1R, C3,
CA2, CALML5, CASP10, CASP7, CAVIN2, CD163, CD55, CDK18, CDK19, CEBPB, CENPU, CHGA, CHI3L1, CHI3L2, CHST2, CIT, CKM, CLCN3, COL18A1, COL1A1, COL1A2, COL4A2, COL5A1, COL6A1, COL6A2,
COL6A3, COQ8A, COXFA4L2, CP, CREB3L1, CRIP2, CRISPLD2, CX3CL1, CXCL13, CXCL14, CXCL9, DAPK1, DCHS1, DDAH1, DEPP1, DEPTOR, DFFA, DNAJA3, DPP4, E2F2, ECI1, EHBP1, EIF2AK1, F12, FADS1,
FBL, FBLN5, FBP1, FGFR3, FIS1, FKBP5, FLVCR2, FN1, FXR1, G0S2, GALNT14, GBP2, GMCL1, GNA11, GPX3, GRIA2, GUCY1A1, HECA, HELZ, HMG20B, HSPB8, HSPH1, ICAM1, IDO1, IFI16,
IGHMBP2, IL2RG, IL32, IRF8, ITIH5, KANK1, KAZN, KIF14, KIF2A, LAMB3, LAMP3, LAP3, LAPTM4B, LGALS2, LIMA1, LMO3, LONP1, LOX, LPCAT1, LPP, LUM, LXN, LY6E, MAFB, MALL,
MAST4, MFAP4, MFGE8, MFSD12, MGLL, MICU2, MLPH, MMP9, MPHOSPH8, MREG, MYBPC1, MYH10, MYL2, NADK, NCK1, NCOR2, NELL2, NFKBIB, NNMT, NPAS2, NPY1R, NQO2, NRCAM, NUMA1, NUSAP1,
NXN, OGDH, OLFM1, OSBPL10, OSBPL3, P3H2, P4HTM, PACSIN2, PALLD, PALM, PCMTD2, PDLIM3, PDZK1, PDZK1IP1, PGGHG, PIAS3, PIP4K2B, PITPNC1, PLA2G2A, PLCB1, PLPP1, PMP22, PODXL, POLR1D, POLR2E,
POSTN, PPFIBP2, PPL, PREPL, PRKACB, PRR7, PSIP1, PSPC1, PTPN3, PUDP, PYGB, RAD23A, RANBP2, RBM34, RBPJ, RELB, RET, RETREG1, RFTN1, RGS10, RPS6KB1, RUNX3, SASH1, SEC14L1, SEMA4D,
SERPINA1, SGCG, SGK1, SIDT2, SLA, SLC12A7, SLC1A1, SLC2A5, SLC39A6, SLC7A1, SMARCC2, SMC1A, SOBP, SOD2, SOWAHC, SPARCL1, SPON1, SPON2, SPRED2, SRRM2, ST6GAL1, SUCLA2, SWAP70, TAX1BP1, TCAF1,
TGM2, TIAM1, TIE1, TMEM135, TMPRSS2, TMSB15A, TNC, TNIP1, TNNT1, TNS1, TRIB2, TRIM37, TRPM4, TSC2, TTN, USP13, VWF, WBP2, WNK1, ZMYM2, ZNF43, ZNF586
